Gene list: BC-38-UW37_1uM
Species: Homo sapiens
Database: Harmonizome dataset NIBR DRUG-seq U2OS MoA Box Gene Expression Profiles
Description: Dose=1uM, Tyrosine, Tyrosine hydroxylase inhibitor targeting TH (Novartis, 6057)
Link: https://pubchem.ncbi.nlm.nih.gov/compound/6057
Set type: drug perturbation
Association: gene-drug perturbation associations by differential expression of gene following drug perturbation
Measurement: gene expression by RNA-seq

Increased expression (3):
TNNT1, PPDPF, BUD31

Decreased expression (1):
MORC2
